Gene set: 9hr aspirin
Species: Rattus norvegicus
Database: Enrichr library TG GATES 2020
Set type: genes differentially expressed in rat or human cells and tissues after a compound
Resource: https://toxico.nibiohn.go.jp/english/

Genes (448):
Abca3, Abcb1a, Abcc8, Abhd13, Abhd5, Ablim3, Abtb3, Acaca, Acacb, Acad10, Acly, Acmsd, Aco2, Acot1, Acot2, Acot4, Acsl3, Acsl4, Adamts7, Adgrv1, Adh4, Adipor2, Afp, Ago1, Aig1,
Ak4, Alad, Alkbh7, Amn1, Angptl4, Ankh, Ankrd46, Anpep, Dao, Ap1s3, Apbb2, Aqp8, Por, Arhgap42, Arhgef19, Asb5, Asl, Aspg, Tat, Atp11a, Atp1b1, Atp2b1, Atp8a1, Bcl3, Bcl6b,
Bco1, Bdh1, Bfar, Bkgd, Bmf, Bnip3, Bri3, Bzw2, C2cd2, C7h19orf25, Cars1, Cav2, CBM2, Ccnd1, Cd99l2, Cdc50b, Cflar, Cgn, Chd1l, Chd9, Chmp1b, Cimap1b, Cisd3, Cks2, Clca2,
Clic4, Colq, Cmip, Cnn3, Cnpl, Coa5, Cobl, Coq8a, Cpne8, Cptp, Crat, Crebrf, Cryl1, Crym, Csad, Ctsc, Ctsl, Cxcl12, Cyp2j4, Cyp3a9, Cyp4a1, Cyp4a3, Cyp4f6, Dapk1, Dbt,
Ddx21, Dgkd, Dgkz, Dhcr7, Dhrs3, Dimt1, Dlgap1, Dnaaf9, Dtx3l, Ech1, Eci1, Edem1, Ehbp1, Ehhadh, Eif1a, Eif4ebp3, Elavl1, Elmo3, Elovl5, Enpp2, Entpd5, Epha2, Erlin2, Ero1b, Esrra,
Esyt1, Etfrf1, Eva1a, Extl1, Fabp4, Fabp5, Fads1, Fam149a, Fam89a, Fasn, Fastkd5, Faxdc2, Fdft1, Fdps, Fgf1, Fgf6, Fgfr2, Fh, Fitm2, Flad1, Foxred1, Fpgs, Ftsj3, Gadd45b, Gatd3a,
Gbe1, Gbp7, Gclc, Gclm, Gde1, Gdf15, Get1, Ghrl, Glt8d1, Gmppb, Gnat1, Got1, Gpcpd1, Gpr146, Gprc5c, Gtpbp4, Gucd1, Gucy1b2, Hacd3, Hacl1, Hamp, Hao2, Hccs, Hdhd3, Heatr3,
Heatr4, Hes6, Hexim2, Hip1, Hltf, Hsd11b2, Hsd17b6, Hsd3b7, Hsdl2, Ibtk, Idh3a, Ifi44, Ifit2, Igfals, Igfbp1, Igfbp2, Il1b, Il1r1, Il33, Ildr2, Inhba, Inhbc, Iqsec1, Irak3, Isca1,
Kat2b, Kcnj15, Keap1, Kgd4, Klf3, Large1, Ldaf1, Lgals8, Lgalsl, Lig3, Lima1, Limk2, Lims2, Lmbr1l, LOC100909491, LOC102546784, LOC102549203, LOC102550824, LOC102551991, LOC102553917, LOC134484068, LOC501038, Lrp5, Lrrc28, Lrrfip1,
Lrsam1, Ltbp4, Maged1, Mapk9, Mapkapk2, Mapkapk3, Mcrip2, Mdh1, Mex3d, Mgat4b, Mgp, Micu2, Miga2, Mlycd, Mmachc, Mmd2, Mrnip, Mrpl47, Mt2, Mx2, Mxi1, Myd88, Nabp1, Nat8, Nat8f4,
Nceh1, Ndc1, Ndst1, Ndufaf4, Nfkbiz, Nip7, Nipsnap3b, Nnmt, Noc2l, Nostrin, Nr1h4, Nrep, Nsdhl, Nt5e, Nudt18, Nudt4, Odad4, Osbpl11, Otub2, P2rx7, P2ry2, Pak1ip1, Pals2, Pamr1, Pank3,
Paqr9, Pard3, Parp14, Parp9, Pcsk9, Pcyt2, Pdk1, Pdp1, Pdzrn3, Pex11a, Pi4k2a, Pias1, Pigu, Pik3r1, Pklr, Pkp2, Pla2g12a, Pld1, Plk2, Plpbp, Plxna2, Pm20d2, Pmm1, Pmm2, Pno1,
Polr1a, Polr1e, Poteml2, Ppif, Ppm1k, Ppm1l, Prep, Prim1, Prkar2a, Prkra, Prodh1, Psat1, Pstk, Ptdss2, Ptprf, Ptprs, Pxdn, Pxylp1, Pycr3, Rab30, Rab40b, Rab9a, Rabgap1, Rangrf, Rapgef4,
Rasgef1b, Rassf8, Rbmxl1, Rbp1, Rcan1, Rcan2, Rdh10, Reps2, Retreg1, Rnf141, Rnf168, Rnf170, Rpia, Rrs1, S100a8, S100a9, Sbspon, Scamp2, Scarb1, Scd, Sclt1, Scly, Scrn1, Sds, Sdsl,
Sebox, Sec16b, Serpina7, Sfmbt1, Sfpq, Sgf29, Sh3gl3, Shank2, Shank3, Slc13a4, Slc16a10, Slc16a6, Slc1a4, Slc22a30, Slc22a4, Slc22a5, Slc25a1, Slc25a15, Slc25a23, Slc26a1, Slc2a5, Slc35f6, Slc41a3, Slc49a4, Slc4a4,
Slc6a9, Slc7a7, Smim14, Snx11, Sorl1, Spon2, Spsb1, Spsb3, Sqstm1, St3gal1, Stat3, Stbd1, Stxbp6, Svil, Tbc1d31, Tbcel, Tbl1xr1, Tcea3, Tcf7l2, Tent5a, Tfrc, Tgif1, Timm10, Timm17a, Timm21,
Timm8a1, Timm9, Tkfc, Tmcc3, Tmed5, Tmem161b, Tmem38b, Tmem67, Tnfaip8l1, Tnfrsf9, Tnk2, Topbp1, Tp53i13, Tpm3, Trim24, TRIM34B, Trim36, Trim5, Trio, Tsc22d1, Ttc3, Ttc8, Tulp3, Twnk, Ubac1,
Ube2e1, Ube2g2, Ube2h, Ugdh, Ugp2, Usp28, Veph1, Vstm2l, Vwa8, Wdpcp, Wdr89, Wsb1, Xiap, Xylt2, Zc3h11a, Zcchc17, Zdhhc23, Zfhx3, Zfp212, Zfp385a, Zfp704, ZFP750, Zfpm1
